CPC015 A375 6H-way 170523-10.0
Homo sapiens, Enrichr library LINCS L1000 Chem Pert

Set type: genes differentially expressed after treatment with a drug or compound
Resource: https://clue.io/

Up-regulated or higher (91):
- MPC2 (mitochondrial pyruvate carrier 2)
- HOMER2 (homer scaffold protein 2)
- C5 (complement C5)
- PTMA (prothymosin alpha)
- KIF5C (kinesin family member 5C)
- ZC3H7B (zinc finger CCCH-type containing 7B)
- ABCA4 (ATP binding cassette subfamily A member 4)
- HNRNPL (heterogeneous nuclear ribonucleoprotein L)
- CENPS (centromere protein S)
- ASRGL1 (asparaginase and isoaspartyl peptidase 1)
- TBPL1 (TATA-box binding protein like 1)
- CAPG (capping actin protein, gelsolin like)
- ADH5 (alcohol dehydrogenase 5 (class III), chi polypeptide)
- CCDC81 (coiled-coil domain containing 81)
- GYS1 (glycogen synthase 1)
- ARHGAP35 (Rho GTPase activating protein 35)
- BIRC2 (baculoviral IAP repeat containing 2)
- NR4A3 (nuclear receptor subfamily 4 group A member 3)
- AGL (amylo-alpha-1,6-glucosidase and 4-alpha-glucanotransferase)
- PKP3 (plakophilin 3)
- ADCY2 (adenylate cyclase 2)
- FAM174B (family with sequence similarity 174 member B)
- GMFB (glia maturation factor beta)
- CEP83 (centrosomal protein 83)
- EN1 (engrailed homeobox 1)
- GRN (granulin precursor)
- FOXRED2 (FAD dependent oxidoreductase domain containing 2)
- DCK (deoxycytidine kinase)
- JPT2 (Jupiter microtubule associated homolog 2)
- CDH3 (cadherin 3)
- CEP76 (centrosomal protein 76)
- SMNDC1 (survival motor neuron domain containing 1)
- PRY (PTPN13 like Y-linked)
- AKR1B1 (aldo-keto reductase family 1 member B)
- GHR (growth hormone receptor)
- AP2S1 (adaptor related protein complex 2 subunit sigma 1)
- PPIL2 (peptidylprolyl isomerase like 2)
- CCDC91 (coiled-coil domain containing 91)
- APOOL (apolipoprotein O like)
- BICC1 (BicC family RNA binding protein 1)
- CCL25 (C-C motif chemokine ligand 25)
- CDKN2D (cyclin dependent kinase inhibitor 2D)
- AASS (aminoadipate-semialdehyde synthase)
- SIRT3 (sirtuin 3)
- IGFBP1 (insulin like growth factor binding protein 1)
- APEH (acylaminoacyl-peptide hydrolase)
- CDHR1 (cadherin related family member 1)
- ENDOU (endonuclease, poly(U) specific)
- PLS1 (plastin 1)
- NQO2 (N-ribosyldihydronicotinamide:quinone dehydrogenase 2)
- PCLAF (PCNA clamp associated factor)
- BTBD3 (BTB domain containing 3)
- ERAL1 (Era like 12S mitochondrial rRNA chaperone 1)
- LIMCH1 (LIM and calponin homology domains 1)
- KHDRBS3 (KH RNA binding domain containing, signal transduction associated 3)
- BTBD7 (BTB domain containing 7)
- EPOR (erythropoietin receptor)
- DYRK1B (dual specificity tyrosine phosphorylation regulated kinase 1B)
- AKT1 (AKT serine/threonine kinase 1)
- CCL18 (C-C motif chemokine ligand 18)
- TLCD3A (TLC domain containing 3A)
- MNAT1 (MNAT1 component of CDK activating kinase)
- FAIM (Fas apoptotic inhibitory molecule)
- GABRP (gamma-aminobutyric acid type A receptor subunit pi)
- NR2F6 (nuclear receptor subfamily 2 group F member 6)
- UBE2C (ubiquitin conjugating enzyme E2 C)
- SLC27A3 (solute carrier family 27 member 3)
- DNMT1 (DNA methyltransferase 1)
- XRCC4 (X-ray repair cross complementing 4)
- DCAF11 (DDB1 and CUL4 associated factor 11)
- PLCE1 (phospholipase C epsilon 1)
- NOSIP (nitric oxide synthase interacting protein)
- FLJ42627 (uncharacterized LOC645644)
- APC2 (APC regulator of Wnt signaling pathway 2)
- GTF2H3 (general transcription factor IIH subunit 3)
- RAP1GAP (RAP1 GTPase activating protein)
- COLGALT2 (collagen beta(1-O)galactosyltransferase 2)
- KAT7 (lysine acetyltransferase 7)
- APOE (apolipoprotein E)
- GADD45B (growth arrest and DNA damage inducible beta)
- PAX4 (paired box 4)
- CNOT3 (CCR4-NOT transcription complex subunit 3)
- CCDC144A (coiled-coil domain containing 144A)
- EPHA3 (EPH receptor A3)
- ATF5 (activating transcription factor 5)
- ITGA4 (integrin subunit alpha 4)
- GATA1 (GATA binding protein 1)
- NKAPD1 (NKAP domain containing 1)
- CDC42EP1 (CDC42 effector protein 1)
- CPD (carboxypeptidase D)
- ARHGAP33 (Rho GTPase activating protein 33)

Down-regulated or lower (37):
ALDH3A1 ALPG AMDHD2 ANO2 APPBP2 ARMH3 ASB1 ASXL2 B4GALT7 BIRC3 CD86 CHD3 DAXX DDX23 DNAI2 DNASE1L1 FAM120A FGA GAS2 GFI1B HOXB8 HROB ITGB4 LAMB4 LRP10
LSM14A LSR OPRM1 RPN1 SLC26A1 TBC1D9 TCF12 TMEM97 TMT1A XPO7 ZSCAN18 ZSCAN2
